MCF7 SELISISTAT 10UM 24H
Homo sapiens, Enrichr library Sciplex Drug Perturbation Signatures 2025

Set type: genes differentially expressed after treatment with a drug or compound
Resource: https://jaspar.elixir.no/

Up-regulated or higher (499):
LRRC1, UBE2D2, AP2A1, TPT1, CDC73, OXA1L, EFNA5, PSMB4, H3-3B, EIF3K, LUC7L, TBCK, PI4KB, APOD, PDS5A, STRBP, CYRIB, COG4, RPS29, FAM234A, KYNU, ESPN, UBL3, GAPDH, ERBB4,
EIF4G3, RYBP, MCM3AP, PAPSS2, TSC2, CTSD, CD63, INPP4B, PSMD14, OGDH, SNX6, MORF4L2, CFDP1, PAN3, HSPB1, NRP1, ENSA, RC3H1, TRIP12, ZNF451, SLC39A6, PDPR, SRRM2, RDX, NONO,
MED13, BMPR2, PTPN14, GOLPH3L, SPG7, LPP, CNBP, MRPL48, TIAM2, PSMC5, TIMP1, PPP4R3B, RAB40C, SPTBN2, KDM6A, VPS72, MED13L, GATAD2A, SMC6, EPS15L1, FAM222B, HERC1, FBP1, IKBKB, CYBA,
RNF115, TMPRSS4, ALG12, RPL10A, EPHA4, MYOF, RPS16, SETD5, AGPAT3, PPDPF, MSI2, TNRC6B, DENND4C, MPRIP, LRCH3, SOS2, PAPOLA, MSH3, ANKRD17, ZFAND6, WNK1, TMEM87B, ITPKC, SAMD12, RPS6KB1,
CLTB, ACSL3, COX6B1, ZZEF1, CPNE3, CTCF, PLEKHA6, AMIGO2, PKN1, METTL2A, COX11, RPL32, CEBPZ, YIPF4, RPS27, PPM1D, ATP6V1F, INTS8, DICER1, PI4KA, RNF41, ARL6IP5, RPL14, SLC30A5, HUWE1,
TUFM, SNF8, EXD3, EML4, ETFA, TRIR, RPL19, S100A11, CTNND2, FAF1, PPP1R13B, SSR4, ERO1A, EEF1A2, MLLT3, DENND2C, SP3, BCAS3, STK40, ATXN7L1, GOLGA8B, ZNF592, KMT2A, WDR70, ARL3,
AHCYL1, P4HB, IQGAP1, BABAM2, MTPN, COX6C, ARSG, TMEM63A, EPCAM, KIF2A, IARS1, BCAS4, OTUB1, NEO1, ARFGEF2, TUT7, MGAT4A, RALA, UBA52, ZMYM2, VPS4A, ANK3, IGBP1, KRT19, EIF3H,
SCUBE2, DMXL1, RPL18, KPNA6, GSN, PSMD8, BACE1, PTPRA, MRPL13, CCNI, NPLOC4, CRY2, COL4A5, DHX33, PACS1, PPP1CC, RPL29, EEA1, ZER1, ASXL2, FTSJ3, RAD54L2, RSRC1, SEPTIN11, ATAD1,
ATP6V0D1, SLC38A10, THRAP3, GSPT1, SMG1, RPL11, SIPA1L3, INO80E, SF3B2, STK4, MBOAT7, NUCB1, LY6E, VAC14, BASP1, RPL39, TMEM192, WWP1, PUM1, MB21D2, NEBL, RPL35, TBL1XR1, POGZ, USP15,
MBNL3, GRK6, SAR1B, HMCN1, PARK7, TMEM123, TNFRSF11B, ITGA3, KIF14, TMEM170A, SHKBP1, ARFGEF1, UCP2, YME1L1, ZBTB11, ITM2B, SHLD1, APPBP2, RBM10, NAPG, PERP, DNPEP, TMEM141, LRBA, PKM,
UGCG, BAZ2B, SPINT1, PHF8, CLU, LAMP2, GON4L, XRN1, CPAP, BPTF, SNX29, ATP2A3, GMPS, LURAP1L, RPL23, SCRIB, MYO9A, SPPL2A, TMEM94, RPL38, CDC42BPB, TJP1, DDX42, DDAH1, PPM1L,
CELF1, SEC11A, DEAF1, MAVS, NEMF, OTUD7B, TPD52L1, UBE2I, CCN5, PUF60, POLR2A, EIF1, FLNA, ERC1, RPS12, GTF2IRD2B, ENOX2, HM13, TM9SF3, TM7SF2, SLC25A13, POMT1, CTSH, CMYA5, PRIM2,
SFTPA2, SMARCD2, RPLP0, HNRNPA2B1, PANK3, RPLP1, RPL37A, ASB8, AKAP9, MUSK, LMCD1, SERINC5, IDH2, CTSA, VEZF1, DKK1, CSDE1, ELP2, FKBP2, GAN, GRN, TASOR2, ATXN2, AHCYL2, SARS2,
EIF4G1, COX5B, PCDH7, RPS5, TAB2, IRS1, RNFT1, SGCG, CORO1B, KRT18, DMXL2, SLC44A2, ZKSCAN1, MYH14, AHI1, FXYD3, TSPAN13, ARL15, ATP2B4, EMSY, C1QTNF6, SDCCAG8, TMEM150C, GAB2, FBXW11,
STK38, ST3GAL1, ATP8B1, TTC39A, RPL18A, TMSB10, UBR4, ZFAND3, NIPSNAP1, PIAS3, ID3, LPIN1, FUBP3, RPL28, KDM5A, CDC42BPA, CNNM4, ISG20L2, PIP5K1A, DOCK6, BICD1, RARS1, SLC38A2, RALGPS2, CCNY,
HYCC2, NT5DC1, HDLBP, CCDC170, RABGAP1, DENND4A, CCT5, SCAPER, TBX2, SLC30A9, RPS11, ARMC9, VPS51, GNA13, ZFR, CST3, RAB31, XIAP, FBXL4, EEF2, MTA3, PCDH9, KRT8, AEBP2, CALR,
NCKAP5, CD9, FGD4, MAN2A1, VAV2, MYL6, INSIG1, RPS28, RPL30, RPS3, CCND1, RSL24D1, EFCAB14, PRCC, KLF6, RPS13, RACK1, RPL15, CLTC, PLEKHA8, CSTF1, GPBP1L1, S100A10, QRICH1, BCAS1,
RPL26, BCL9L, RPS15, FLVCR2, MCM9, TTC1, KTN1, RPL12, PPIB, PHLDA2, ARL8B, CABIN1, PIK3CA, PPIA, VPS8, COPS3, ATP2B1, RRAS2, NBEAL1, PIAS1, FUT8, XYLT2, BSG, ZNF385B, LOC112694756,
DIAPH1, PSMC6, CTNNA3, TEX14, KAZN, CDPF1, LGALS3, HERC4, PTPRK, CNKSR3, DDI2, RPS23, NFATC3, NR1D2, CRTC1, KPNB1, PSMF1, PKNOX1, KANK2, ABHD12, USP32, YES1, KPNA1, NRCAM, ELOVL6,
ENO1, YY1AP1, KDELR1, STX8, DHCR7, PKD1, ZFYVE16, RPS20, WIPF1, MALRD1, GALNTL6, ELK4, RHOBTB3, EPS15, MTR, HIF1A, CEMIP2, WNT7B, ADNP, CBX5, ZBTB7A, STX6, CD151, EPHA6

Down-regulated or lower (497):
ABCA2 ABCC3 ABHD2 ABL2 ACACA ACTN1 ACTR2 ADAMTS19 ADCY1 ADGRV1 ADIPOR2 ADRM1 AFG2A AFG3L2 AGAP1 AGFG1 AGR2 AK1 AKAP13 ANAPC7 ANKLE2 ANKRD11 ANKS1A ANKS1B AP3B1
APBB2 APPL2 ARB2A AREG ARHGAP17 ARID1B ARPC2 ASH1L ASPM ATF7IP ATP13A3 ATP5MG ATP6V1E1 ATP9A ATRNL1 ATXN1 AUTS2 BAZ1B BCAS2 BDP1 BIRC6 BLTP2 BMP7 BRCA1 BRD2
BRIP1 BZW2 CA12 CA8 CALCR CALM1 CALU CAMKMT CAMSAP2 CANX CAPN8 CAPZB CASP8AP2 CBFA2T2 CBL CBX1 CBX3 CCSER1 CCT3 CD2AP CD58 CDT1 CDV3 CELSR1 CELSR2
CENPF CENPP CEP350 CEP95 CERS6 CHD6 CHD9 CHDH CLDN3 CLIP1 CLSTN2 CMSS1 CMTM6 CNOT10 COP1 COXFA4 CPSF4 CSNK2A2 CTBP2 CTDSPL2 CTNNA1 CUX1 DAAM1 DARS1 DBF4
DCTN4 DDX18 DDX56 DDX6 DEPTOR DFFA DHDDS DHTKD1 DHX30 DIP2B DLG1 DNAJB6 DNAJC1 DNMBP DNMT1 DOCK1 DOK7 DPH6 DRC8 DSCAM DYNC1H1 EEIG1 EGR1 EHBP1 EIF2AK2
EIF3A EIF5AL1 ELAPOR1 ELF2 ELOA ELOF1 ELP4 ENPP1 EP400 EPC2 ESRP1 EVL EXOC4 EXOC6B EZH2 EZR FAM120B FAM91A1 FLNB FLOT1 FMN1 FNDC3A FOXP1 FTH1 FZR1
G3BP2 GALC GATA3 GFRA1 GLG1 GNA12 GNB1 GNGT1 GPATCH2 GPR107 GPRC5A GRHL2 GSE1 HCFC1 HDAC2 HDGF HECTD4 HELZ2 HERC6 HIP1 HIPK2 HLTF HMGB1 HMGN1 HNRNPU
HNRNPUL1 HP1BP3 HS3ST3A1 HSP90AA1 HSPH1 IFI27 IFI6 IFITM3 IGF1R IGFBP2 IGFBP5 INSR IP6K1 IRAK1 ISG15 ITGB1 ITGB6 ITPR2 ITPRID2 JADE3 JARID2 KAT6A KCNK1 KDM2A KHDRBS1
KIAA0232 KIF13A KIF23 KLHDC4 KMT2C KPNA2 LARGE1 LARP1 LCORL LDLRAD3 LDOC1 LHPP LLGL2 LMBR1 LPCAT1 LRRFIP2 LYPD6B MACF1 MAGT1 MAML3 MAN1A2 MAP2K1 MAP3K2 MAP4 MAP4K4
MAPK8 MAPKAPK2 MAST4 MCC MEF2A MKI67 MLPH MLXIP MREG MRPS27 MRTFA MTOR MTSS1 MUC16 MYB MYO5C MZT2B NAALADL2 NAV1 NCAPD2 NCKAP1 NCOA3 NCOR1 NCOR2 NDUFAF6
NDUFS4 NDUFS6 NECAB1 NECTIN2 NFAT5 NHP2 NIN NIPBL NOL4L NOLC1 NOP58 NOS1AP NPM1 NQO1 NR2C2 NR2F2 NR6A1 NRDE2 NRG3 NRIP1 NSD1 NSD2 NSMCE2 NT5C2 NT5C3A
NT5DC3 NTN1 NUP205 NUP98 OSBPL10 OSBPL8 PACSIN2 PARD3B PARD6B PARP14 PAWR PBX3 PCLO PDCD11 PDE7A PDSS2 PEAK1 PHACTR2 PHACTR4 PHF14 PHF3 PHIP PITPNC1 PKIB PKP4
PLCB1 PLXDC2 PMEPA1 PNISR POLA1 POLR1A POM121C POTEF PPM1E PPP4R3A PPP6R2 PREX1 PRICKLE2 PRKCE PRKCSH PRKDC PRPF38B PRR11 PRRC2B PSPC1 PTBP2 PTK2 PTPRG PTRH2 PTTG1IP
PUS7 PYGB QKI RAB22A RABEP1 RABGAP1L RANBP17 RANGAP1 RAP1B RASSF8 RBL1 RBM26 RBM39 RBM47 RBPMS REEP3 RERE RERG RFX3 RHPN2 RIPK2 RMND5B RNASE1 RNASE3 RNF130
ROBO1 ROCK2 RPL36A RPL7L1 RPL8 RPRD2 RPS18 RPS2 RPS6KA5 RPS8 RPS9 RSBN1L RTN4RL1 RUNX1 SAP130 SBF2 SCAF11 SCAI SCD SDK1 SECISBP2 SEMA3C SENP6 SEPTIN9 SETDB1
SETX SF1 SFPQ SH3BP5 SIDT1 SIK3 SIN3A SKP1 SLC25A29 SLC2A10 SLFN5 SLMAP SLX4IP SMARCA5 SMARCC1 SMC1A SMC4 SMCHD1 SMURF1 SMURF2 SMYD3 SND1 SNRPB SOX4 SPNS1
SREBF2 SRGAP2 SRPK2 SRSF11 SRSF4 STARD10 STAT1 STC2 SULF2 SVIL SYNCRIP SYNGAP1 SYPL1 TACC2 TANC1 TANC2 TAOK3 TASP1 TBC1D22A TBC1D5 TBL1X TCERG1 TCF12 TCF7L2 TENM3
TFDP2 TFF1 THOC2 THOC7 THSD4 TIMM23 TLE1 TMCC1 TMEM245 TMEM64 TMPO TNPO1 TOB1 TOGARAM1 TOM1L2 TOP2B TPD52 TPM3 TPM4 TPST1 TRAP1 TRIM37 TRIP11 TRMT112 TRPS1
TSC22D1 TSEN2 TTC17 TTC19 TTC28 TTC3 TUBD1 TUBGCP3 UBAC1 UBE2E2 UBE2G2 UBE3A UBE3C UBE4A UGDH UGGT2 UIMC1 UPF2 USP3 USP34 VAPA VAV3 VMP1 VPS13D VTI1A
WBP4 WDR43 WSB1 WWOX WWP2 XBP1 YAP1 YWHAE ZC3H14 ZCCHC7 ZFHX3 ZMYND8 ZNF217 ZNF516 ZNF566 ZNF609 ZNF644 ZNF791 ZNF83 ZNFX1 ZNRF3 ZSWIM5
